Gene set: AA-98-PM63_0.1uM
Species: Homo sapiens
Database: Harmonizome dataset NIBR DRUG-seq U2OS MoA Box Gene Expression Profiles
Description: Dose=0.1uM, Levodopa, Dopamine Precursors targeting DRD1, DRD2, DRD3, DRD4, DRD5 (Novartis, 6047)
Link: https://pubchem.ncbi.nlm.nih.gov/compound/6047
Set type: drug perturbation
Association: gene-drug perturbation associations by differential expression of gene following drug perturbation
Measurement: gene expression by RNA-seq

Increased expression (20):
- RPLP2 (ribosomal protein lateral stalk subunit P2)
- MYL6 (myosin light chain 6)
- RPS19 (ribosomal protein S19)
- RPL35 (ribosomal protein L35)
- ZNF384 (zinc finger protein 384)
- ENAM (enamelin)
- MAGED2 (MAGE family member D2)
- RPL35A (ribosomal protein L35a)
- HSPB1 (heat shock protein family B (small) member 1)
- S100A6 (S100 calcium binding protein A6)
- RNF223 (ring finger protein 223)
- C19orf33 (chromosome 19 open reading frame 33)
- CLSTN1 (calsyntenin 1)
- RPS28 (ribosomal protein S28)
- MYBPHL (myosin binding protein H like)
- RPS14 (ribosomal protein S14)
- ARF6 (ARF GTPase 6)
- TNNI3 (troponin I3, cardiac type)
- CDC20 (cell division cycle 20)
- EIF3K (eukaryotic translation initiation factor 3 subunit K)

Decreased expression (28):
UBN1 MSMO1 JPT1 ZNF740 PRR5L TPRG1L PIGQ MAGED1 NLGN2 DNAJC5 SEMA4C MEPCE SYNGR3 ZNF331 PSPC1 HSPA8 OTULIN SGSM3 TBC1D14 LRRC58 CHMP1A PDPN OXCT1 HNRNPL PTAR1
ELAVL1 INPP5K CEBPB
